# CRCGN012_HEPG2_24H:L04

Organism: Homo sapiens
Source: Harmonizome dataset Carcinogenome Chemical Perturbation Carcinogenicity Signatures
Set type: small molecule perturbation
Association: gene-small molecule perturbation associations by differential expression of gene following small molecule perturbation
Measurement: gene expression by L1000 assay

l-ascorbic acid 5.0 um perturbation at 24 h in HEPG2 (Carcinogenome)

Increased expression (39):
IKBKE GPATCH8 CCDC85B CYCS CIAO3 STIMATE INTS3 HERC6 INPP4B NFIL3 EPHB2 GPER1 RPP38 MAP3K4 PPARG KLHL9 CHN1 DIPK1A KCNK1 PIP4K2B MAP7 LRRC61 JADE2 CCL2 NPDC1
COQ3 RRS1 CEBPZ SEMA4A MYBBP1A KLHDC2 VPS52 CLCA1 BORA DSCC1 FASTK BCL2L14 CES3 ABRAXAS2

Decreased expression (32):
CDC20, TES, VAT1, LDHD, KDM3A, PCNA, FGFR4, CAB39, ANKRD10, CCNB2, HAT1, RFC2, GNAS, CD58, ICAM3, TLCD3A, USP6NL, CXCL2, TEX30, COLGALT1, CD320, HMG20B, TRAPPC8, GORASP1, SSBP2,
PKIG, WASHC4, CLTB, HLA-DMA, ATP6V0B, VPREB1, SACS
